Perturbed factor: GATA2 (DataSet_01_61)
Species: Homo sapiens
Database: KnockTF
Method: differential expression after knockdown or knockout of a transcription factor or cofactor; direction is not given

Most changed genes, in the source's order (500):
SERPINA3, ASB5, RRAD, ADGRD1, TCEAL7, TECRL, APLP1, FCHO1, TAAR2, KRT15, SNAP91, KCNAB3, CA2, ZNF165, ZNF157, CFHR5, ARHGAP36, MAL2, IL24, BCAR4, NRIP2, RPRML, SLC27A6, KCNK12, CYP1A1,
RIT2, TENT5B, CD38, HTR1B, RCSD1, NEO1, LITAF, NACAD, SYNGR3, TMEM38A, PKHD1L1, YPEL4, ELOVL4, SLC2A4, LOC100130705, INSYN2A, DOK2, KERA, SPINK6, NGEF, LYVE1, BBOX1, C5orf46, CXCL5, MYOM2,
FREY1, ACOX2, HTR2B, LVRN, TAFA4, SCNN1G, H3-4, ELN, LHFPL3, DNAAF8, C3orf36, FOS, WBP2NL, SFTA2, KRT3, AXL, BEND6, H2BC12, NMBR, ZBTB16, TAC1, HTRA4, NXNL2, MCHR2, FGFBP2,
SHISA2, CXCL13, KRT19, PTH2R, APCDD1, HPGDS, MMP12, PHGR1, INCENP, BTBD18, TTC29, DRD3, CHST6, ITIH3, ISLR, RARRES1, C11orf65, SERPING1, TH, ZNF99, SDC2, ZIC5, LINC02878, SACK1B, TMEM64,
C20orf96, SRPRA, DPPA5, RARRES2, GPR84, IDO2, SLC17A8, MRAP2, PDK4, ZNF662, LILRP2, ZNF474, LOC285627, KCNA6, SIRPB2, TMEM119, LOC340074, AIM2, EN1, FCGR2B, COL6A5, NKX2-1, LECT2, EYS, FUT5,
TMEM150B, SFTA3, CIMAP1D, TBC1D29P, LINC02880, SYT14, A4GNT, IL1R1, RNF186, CYP2A13, FMOD, NEGR1, NTNG2, PCDHGA9, SRCIN1, IRX3, CFC1B, HS3ST6, GALNT17, TMEM87B, CCDC54, LRP11, RUNX1T1, KCNH1, CCL16,
FOXM1, NHLH1, KIAA0087, NEK7, IGLON5, GPR17, PROM1, G0S2, MX1, CSPG4, KRTAP5-9, SCNN1B, PLEKHH3, SCN3B, CCL25, GAPT, UNC93A, PNMA2, FGF23, FOXF1, TNNC2, C4BPA, ENO2, CLDN14, CEBPE,
H3C1, IRGC, PLA2G4A, SLC39A12, ELOVL3, TMEM169, CABP2, TYROBP, MLC1, TP53INP1, NKAIN1, OLFM3, NAP1L5, CDH16, NKX2-2, JAML, PDCL2, MISO1, LINC02909, ZNF549, HTR2C, KRTAP4-12, OTOF, C4orf36, FBXO15,
PDZD7, HORMAD1, NPW, C8A, DPY19L1P1, BTF3P11, SCG2, CPA3, COXFA4L2, TMCO2, SMIM43, CXCL3, ZNF853, SORCS2, DLL1, HLA-DRA, BTNL8, GPR31, OXGR1, FOXL2, GCH1, ARC, NPY5R, ARID3B, LOC100288123,
INSC, IL3, MIR4313, ZNF467, CNTN4, TIGD3, CLDN4, ANO3, DACT1, RBM11, NEURL3, LGALS3BP, HHLA1, NHP2, SST, CDH9, SESN3, GPR171, SACK1H, SH3BP1, GFI1, H4C13, TLX2, CLCA2, CDH18,
TRIM67, ABCG8, GLRA2, PALM2AKAP2, CYP4F3, SPMIP3, FBXO27, IL21, LOC100130950, TSLP, S100A1, CYP4F2, CC2D2B, MBOAT1, BPESC1, IP6K3, CIMIP2B, CCNA1, HCG4, MSI1, TMEM65, TBR1, GABARAPL3, SOX8, RHBG,
LOC285419, IYD, NTF3, SALL4, PIWIL4, SOX1, SLC29A4, ADCY5, CST9, NRTN, HLX, GARIN6, SNX31, SLC22A8, TM4SF20, SCUBE1, ZCWPW2, ARL13B, TULP2, KRTAP17-1, HPR, PCARE, TSPAN8, WNT1, CES5A,
CD82, ERMN, GEM, ALAS2, KCNG1, NANOS2, KCNJ3, TRIM9, GDF3, LRRN4CL, PRR18, COX6A2, HSPA4L, TBC1D2, LOC284661, HOXC12, PPBP, GPR65, CGN, NOP53, ETV5, HES6, REPS2, IL10, PSMA8,
LARGE2, PRKCA, COL28A1, CDH11, CSF2RB, SEZ6, BMPER, PYGM, ISX, RNF5, ASPN, LIN28A, TDRD6, PCDH19, STC2, HGF, PIK3CB, TUBB2B, CKMT2, POU5F1P3, ANKRD24, CA6, RADIL, PARP15, C1R,
NECAB1, PRM1, APLN, FAM99B, ART3, ZYG11A, CRY2, SLC16A6, CCL27, LOC100132891, MUSK, TBX22, ANKRD34C, FREM1, ITGB3, CD5L, SEMA6A, PDE3A, TNFSF18, ZBTB12, LPA, PSTPIP2, CD14, MRGPRX2, DYDC2,
LINC01816, GLOD5, SEMA5A, PLPP4, SH3GL1P1, FOXE1, RPL22L1, TMEM266, COL19A1, HACD4, IZUMO2, WNT8B, NOSTRIN, RBP7, TSPAN10, CABCOCO1, TRIL, KCNA5, NCR1, OR7A10, EPHX2, BCO2, PPP1R1A, CYFIP2, SDC1,
MYO7A, GCM1, TXNIP, LRP1B, DDX43, LDHAL6A, ANO5, EXTL1, AKR1B10, ETV4, MAP4K2, ABTB3, PCOLCE, NECTIN4, EXO1, PATL2, TMEM63C, MUC2, SNORA71B, DEGS2, MIR205, PBOV1, DCDC2B, GPNMB, CORT,
CXCL1, CD163, C1orf162, TM4SF5, SERPINA5, PKDCC, IGSF11, ZPBP, SYCE2, CALY, SLC18A1, SPRR1B, SPSB4, CYP2C8, SERPINH1, ENTREP2, SLC7A2, ROBO1, C16orf89, C1S, CD1B, GPBAR1, DPY19L2P4, ARL14, BAAT,
KRT14, KRT36, TPPP3, ZNF517, KCNU1, RIPOR3, RMND5A, FETUB, ASIP, MYBPH, OLFML1, CDK8, H3C2, GMFG, UHMK1, P2RX1, SCN10A, CACNA2D1, PDE9A, MTMR11, VAV1, F2R, MIR622, IZUMO1, GDF15,
MPZL3, FOSB, PAXX, FNDC1, SNTG2, LTB4R2, GDF10, PITPNM3, RXRG, SEC14L5, LAMB3, SLITRK1, LAMC2, PDZD9, TAAR8, DMRT1, ATP10A, ASCL3, ABHD13, NPY, PKD1L1, TMT1A, ALX4, TMEM190, ADIG
